BRD-K53423944_6-[4-(3-chlorophenyl)piperazin-1-yl]-3-cyclohexylpyrimidine-2,4(1H,3H)-dione_MCF7_24.0_h_10.0_um
Homo sapiens, Harmonizome dataset LINCS L1000 CMAP Signatures of Differentially Expressed Genes for Small Molecules

Set type: small molecule perturbation
Association: gene-small molecule associations by differential expression of gene following small molecule perturbation
Measurement: gene expression by L1000 assay

Increased expression (36):
1060P11.3, ACTC1, AKAP12, ARG2, ASMTL, BASP1, CDKN1A, CHST15, CLU, CYP4B1, CYRIA, DDIT4, DLK1, EIF5A, FCER1G, GPX2, GRIA2, HBB, HBD, HSPA1A, IFI6, MSX1, NEFH, NLGN4X, OLFM4,
PCDH9, RAP1GAP, RTN1, S100A4, SFN, SRPX, STOM, TCEA2, TCEAL2, TSC22D3, WFS1

Decreased expression (17):
- PRDX2 (peroxiredoxin 2)
- PRSS2 (serine protease 2)
- CCNE2 (cyclin E2)
- SCD (stearoyl-CoA desaturase)
- MSMO1 (methylsterol monooxygenase 1)
- FAP (fibroblast activation protein alpha)
- NEAT1 (nuclear paraspeckle assembly transcript 1)
- SLC1A1 (solute carrier family 1 member 1)
- CCDC85B (coiled-coil domain containing 85B)
- PCK2 (phosphoenolpyruvate carboxykinase 2, mitochondrial)
- VEGFA (vascular endothelial growth factor A)
- IGFBP4 (insulin like growth factor binding protein 4)
- GPRC5A (G protein-coupled receptor class C group 5 member A)
- ASS1 (argininosuccinate synthase 1)
- UBE2A (ubiquitin conjugating enzyme E2 A)
- PAPSS2 (3'-phosphoadenosine 5'-phosphosulfate synthase 2)
- TNFRSF11B (TNF receptor superfamily member 11b)
